Markers Present In L5a Hsd11b1 Glutamatergic Neurons PMID26727548
Homo sapiens, Enrichr library HDSigDB Human 2021

Study: PMID:26727548
Set type: gene signatures collected for Huntington's disease research
Resource: https://www.hdinhd.org/

Genes (9):
ALDH1L1, CPNE7, DEPTOR, ENDOU, ETV1, PDE1A, PLB1, RORB, WHRN
